CPC013 HEPG2 6H-BRD-K74133369-10.0
Homo sapiens, Enrichr library LINCS L1000 Chem Pert

Set type: genes differentially expressed after treatment with a drug or compound
Resource: https://clue.io/

Up-regulated or higher (102):
AASS ADAMTS7 ADH5 ADRA2A ADRA2B AGAP2 AKAP8L ALDH3A1 ANGPTL2 ANP32A APBA1 APOOL ARHGAP33 ARHGAP35 ARL6IP1 ASB4 ASRGL1 ATP2B3 ATP6V0E2 ATP8A1 BAZ2A BCLAF1 BCR C11orf71 C1orf35
C5 CACNA1I CACNG4 CACNG5 CARMIL1 CASKIN2 CCDC59 CCL25 CD164 CD81 CDC40 CENPS CGREF1 CHD8 CLN3 COQ8A CRB1 CYP51A1 DENR DKK3 DPYSL3 EGOT EIF3G EN1 EP300
EPHB2 ERLIN1 ESR1 FBXL12 GABRB3 GLP2R GTF2E2 HEMK1 HNF4G HOMER2 HSD17B11 IL22RA1 JPT2 KIF5C LAP3 NPHP4 NUSAP1 PAN2 PKP3 PRCP PRKAR1B PTK2B PTPRF RAB11FIP2 RAC2
REEP5 SH3BP5 SLC5A6 SMNDC1 STC1 STMN1 SYNGR3 URI1 UTP14A ZNF783 ZNF787 ZNF79 ZNF839 ZNF84 ZNF93 ZNHIT1 ZNHIT2 ZNHIT3 ZNHIT6 ZNRF4 ZP2 ZPBP ZRSR2 ZSCAN12 ZSCAN16
ZYX ZZEF1

Down-regulated or lower (37):
- AKAP13 (A-kinase anchoring protein 13)
- ALDH9A1 (aldehyde dehydrogenase 9 family member A1)
- ALDOA (aldolase, fructose-bisphosphate A)
- AP3S2 (adaptor related protein complex 3 subunit sigma 2)
- ATP8B2 (ATPase phospholipid transporting 8B2)
- BAZ2A (bromodomain adjacent to zinc finger domain 2A)
- CLEC1B (C-type lectin domain family 1 member B)
- COPZ1 (coat protein complex I subunit zeta 1)
- CUL4B (cullin 4B)
- DAG1 (dystroglycan 1)
- DCUN1D4 (defective in cullin neddylation 1 domain containing 4)
- DNAH3 (dynein axonemal heavy chain 3)
- EED (embryonic ectoderm development)
- EGFR (epidermal growth factor receptor)
- EHD1 (EH domain containing 1)
- EML3 (EMAP like 3)
- GINS3 (GINS complex subunit 3)
- GJB3 (gap junction protein beta 3)
- HROB (homologous recombination factor with OB-fold)
- HSPG2 (heparan sulfate proteoglycan 2)
- HTR3A (5-hydroxytryptamine receptor 3A)
- IFT122 (intraflagellar transport 122)
- KAT8 (lysine acetyltransferase 8)
- MELK (maternal embryonic leucine zipper kinase)
- MPZL1 (myelin protein zero like 1)
- MTCL1 (microtubule crosslinking factor 1)
- PTPN21 (protein tyrosine phosphatase non-receptor type 21)
- RASGRP2 (RAS guanyl releasing protein 2)
- STX4 (syntaxin 4)
- SYTL2 (synaptotagmin like 2)
- ZNF821 (zinc finger protein 821)
- ZNF83 (zinc finger protein 83)
- ZSCAN5A (zinc finger and SCAN domain containing 5A)
- ZSWIM1 (zinc finger SWIM-type containing 1)
- ZWILCH (zwilch kinetochore protein)
- ZXDB (zinc finger X-linked duplicated B)
- ZXDC (ZXD family zinc finger C)
